Gene list: Jak2 knockout mouse GSE26188 sample 1906
Species: Mus musculus
Database: Enrichr library Gene Perturbations from GEO
Study: GSE26188
Set type: genes differentially expressed after knockdown, knockout, mutation or overexpression of the named gene
Resource: http://www.ncbi.nlm.nih.gov/geo/

Up-regulated or higher (283):
Agpat2, Raet1e, Ddias, C330018D20Rik, Gpd1, Dsg1c, Scd2, Nnt, Lgals1, Lclat1, Spc25, Ugp2, Gadd45b, Slc7a3, Pbx1, Rgs16, Pfkfb1, Rtn4rl1, Cyp2d9, Krt23, Bhlhb9, Dop1b, Ppp4r4, Acadm, Pparg,
Rnf170, Pex1, Serpina7, Slc22a27, Acot2, Zfp36l2, Pls1, Angpt1, Ctse, Tsku, Gbe1, Dusp6, Shld2, Slc17a8, Rnf125, Ei24, Aox1, Tmem267, Agxt2, Gstt3, Cd36, Scarb1, Setbp1, Atox1, Cyp2a22, Slc16a7,
Rassf3, Peds1, Fam13a, Serpinb1a, Mtap, Me1, Cd59a, Taco1, Arhgef9, Ppp1r3b, Mreg, Ppp1r3c, Elovl3, Slc17a4, Gpam, Nfe2l2, Cyp39a1, Sult1e1, Aldh3a2, Tsc22d1, Cyp4a14, Pnldc1, Lgi1, Gclc, Lyve1,
Cited2, Enc1, Arpp19, 4930529C04Rik, Arhgef3, Angptl8, Caln1, Eif2s3y, Abcg8, Sugct, Cyp2d40, Arhgap11a, Sult2a4, Cyp2a5, 2010003K11Rik, Abcg2, Gpd2, Hsd17b11, Ndufc2, Apoo, Golm2, Slc39a5, Hadh, Gadd45a, Trim2,
Sult2a2, Acad10, Slco1a4, Pctp, Spon2, Trp53inp1, Cpt2, Gas2, Pls3, Gsta5, Mgll, Acaa1b, Orm2, Lonrf3, Hexa, Ephx1, Hao2, Sgk2, Pcp4l1, Fpgs, Lpl, Ccn1, Esrrg, Slco1a8, Fam107b,
Mogat1, BC029722, Mtnr1a, Hp, Ppp2r1b, Khdc1a, Klk1b4, Gpat3, Acbd4, Tmie, Dusp1, Rcan2, Acox2, Svs3b, Vmn2r87, Akr1e1, Rnf43, Slc22a4, Scd1, Lipo1, Gm44502, Tubb2a, Pttg1, Slc25a10, Leap2,
Ddah1, Fst, G530011O06Rik, Il1r1, Bkgd, Gldc, Ppargc1a, Enpp2, Nr0b2, Arhgap24, Atf3, Igfbp2, Cpt1b, Raet1a, Net1, Gdf15, Nr4a1, Gsta1, Abcd2, Bco2, Anxa1, Cyp4a32, Mmd, G0s2, Fktn,
Cpox, Kbtbd6, Acsm3, Btg1, Enpp3, Actr6, Tlcd4, Cyp3a59, Cdkn1a, Sult2a3, Zbtb16, Ccdc68, Ociad2, Hhip, BC023829, Nedd4l, Btg2, Clpx, Uck1, Ces1e, Vldlr, Nt5el, Pdk4, Cyp17a1, Paqr7,
Slc35f2, Plin2, Rnf152, Unc93a2, Insig2, Elapor1, Uty, Slc1a4, Slc22a29, Tmem243, Atp11a, Casp6, Acss3, Cyp2c55, Bcl6, Kcnd1, Chpt1, Tpmt, Efna1, Ddx3y, H19, Kdm2b, Spata22, Wdr73, Pex11a,
Anxa2, Arrdc3, Ndrg1, Igf2bp3, Osbpl3, Hamp2, Slc22a5, Airn, Abcb1a, Lamb3, Bmal1, Hmgcl, Fitm1, Gstm3, Prxl2b, Gskip, Mfsd2a, Themis, Gck, Depp1, Cyp3a25, Id2, Pik3c2g, Hectd2, Dynlrb1,
Cap2, Krt20, Slc23a2, Clock, Laptm4b, Tenm3, Mapkapk2, Abhd6, Lgr5, Vnn1, Gsn, Cmpk1, Pole4, Extl1, Raet1b, Ehhadh, Retsat, Atp1b1, Dio1, Zfp1008, Suox, Dennd2b, Fhip1a, Cyp4a31, Arl4a,
Fosb, Dsg1a, Crat, Inhbe, Rasa2, Slc45a3, Xlr3b

Down-regulated or lower (317):
1810064F22Rik A1bg Aacs Abca8a Abcb1b Abhd2 Ablim3 Acacb Acly Acot3 Acot9 Acsm1 Acsm2 Acss2 Adgrf1 Adh4 Akr1b1 Akr1c19 Alas1 Aldoc Apcs Apol9b Aprt Ar Por
Arhgef26 Arhgef37 Arid5b Atpsckmt Avpr1a AW112010 AY036118 B3galt1 B4galt1 BC023105 BC025446 Bhlhe41 Btbd19 C1rb C3 C6 C8a C8b C9 Cabyr Cadps2 Camk1d Capn8 Carmil1 Cct6a
Cdh1 Cdhr5 Cenpm Ces1b Ces3a Ces3b Cfh Cib3 Cish Cldn2 Cmah Comt Cpq Csad Csrp3 Ctsc Cux2 Cxcl9 Cyp2c23 Cyp2c39 Cyp2c54 Cyp2c67 Cyp2c68 Cyp2c70 Cyp3a13
Cyp3a16 Cyp3a44 Cyp4f14 Cyp51 Cyp7a1 Cyp7b1 Dapk1 Dbp Crp E2f8 Efhd2 Egfr Enho Eps15 Ero1b Errfi1 Esr1 Etfbkmt F10 F11 Fabp5 Fam25a Fdft1 Fdps Fgl1
Fhit Fkbp5 Fmo2 Fmo3 Foxq1 Fras1 Gadd45g Gbp11 Gbp6 Gbp7 Gdap2 Gdpd3 Gm12250 Gm14403 Gm16551 Gm4956 Gm6710 Gm8587 Gna14 Gne Got1 Gpc4 Gpcpd1 Gstm6 Hacl1
Hamp Helz2 Hes6 Hhex Hivep2 Hmgcr Homer2 Hsd17b2 Hsd3b2 Hsd3b4 Hsd3b5 Htra4 Idi1 Ifi27 Ifi47 Igf1 Igfals Igfbp5 Iigp1b Iigp1c Il13ra1 Inhba Inhca Irf5 Irf6
Irgm2 Itih3 Itih5 Keg1 Klhl30 Kyat1 Kyat3 Lacc1 Lifr Lnx1 Lpin1 Lsr Lss Ly6a Ly6e Lyz2 Magea5 Mbl2 Mcm10 Meiob Mela Mir23b Mir27b Mkrn1 Mmd2
Mr1 Msmo1 Mt1 Mt2 Mtss1 Mug7-ps Mup21 Mup3 Mup5 Mvd Nampt Nat8 Nat8f1 Nat8f2 Nat8f6 Nat8f7 Nceh1 Neb Nipal1 Nmrk1 Myc Cnp Npr2 Nrep Nsdhl
Nudt7 Nup210 Odc1 Olfml1 Onecut1 Or10ad1c Or10g1 Or2y12 Or5m9b Orm1 Orm3 P2ry1 Paqr9 Pde4b Pdia5 Pdilt Per3 Pfkfb3 Pgap1 Phaf1 Phlda1 Pigr Pla1a Plcg1 Plcxd2
Plk3 Plxnc1 Pms1 Prdx4 Prlr Prok1 Pros1 Psmb10 Psmb8 Psmb9 Qsox1 Rangap1 Rangrf Rapgef4 Rarres1 Rbm31y Rdh11 Resf1 Sds Sdf2l1 Sdr9c7 Selenbp2 Selenow Serpina11 Serpina12
Serpina1d Serpina3c Serpina3k Serpina4-ps1 Serping1 Slc10a1 Slc10a2 Slc17a2 Slc22a26 Slc22a30 Mup1 Slc25a30 Slc38a2 Slc6a6 Slc6a9 Slco1a1 Slco2a1 Smad9 Snord104 Snord49b Sntg2 Snx10 Snx29 Socs2 Sqle
Srd5a1 St3gal4 Stard4 Sult2a8 Sult3a1 Sult3a2 Sult5a1 Susd4 Tgm1 Thrsp Tk1 Tm6sf2 Tm7sf2 Tnfsf10 Tpcn1 Tspan4 Ttc39b Ttc39c Ugcg Ugt2a3 Ugt2b1 Ugt2b37 Upp2 Urad Usp17ld
Usp2 Vegfa Vgll4 Vmn2r13 Vmn2r22 Wdr45b Wdr72 Wfdc21 Wsb1 Xbp1 Xist Zbp1 Zfp872 Zfp949 Zfp983 Zfpm1 Zpr1
